Gene list: Minodronic acid_HepG2/C3A
Species: Homo sapiens
Database: Harmonizome dataset Tahoe Therapeutics Tahoe 100M Perturbation Atlas
Description: Minodronic acid perturbation in HepG2/C3A cell line (Tahoe Therapeutics)
Set type: drug perturbation
Association: gene-drug perturbation associations by differential expression of gene following drug perturbation
Measurement: gene expression by RNA-seq

Increased expression (100):
- AKAP12 (A-kinase anchoring protein 12)
- DSPP (dentin sialophosphoprotein)
- ENO1 (enolase 1)
- SPTBN1 (spectrin beta, non-erythrocytic 1)
- ITGA2 (integrin subunit alpha 2)
- SVIL (supervillin)
- ERRFI1 (ERBB receptor feedback inhibitor 1)
- SAMD4A (sterile alpha motif domain containing 4A)
- GBE1 (1,4-alpha-glucan branching enzyme 1)
- HSP90B1 (heat shock protein 90 beta family member 1)
- FN1 (fibronectin 1)
- PLOD2 (procollagen-lysine,2-oxoglutarate 5-dioxygenase 2)
- ASPH (aspartate beta-hydroxylase)
- IGFBP1 (insulin like growth factor binding protein 1)
- AGAP1 (ArfGAP with GTPase domain, ankyrin repeat and PH domain 1)
- HIVEP2 (HIVEP zinc finger 2)
- MYH9 (myosin heavy chain 9)
- PLCB1 (phospholipase C beta 1)
- ATXN1 (ataxin 1)
- HSPA5 (heat shock protein family A (Hsp70) member 5)
- EEF2 (eukaryotic translation elongation factor 2)
- HSP90AB1 (heat shock protein 90 alpha family class B member 1)
- FAM107B (family with sequence similarity 107 member B)
- UBC (ubiquitin C)
- PEG3 (paternally expressed 3)
- EXT1 (exostosin glycosyltransferase 1)
- FRMD5 (FERM domain containing 5)
- FLNB (filamin B)
- RPS27A (ribosomal protein S27a)
- NDRG1 (N-myc downstream regulated 1)
- MACF1 (microtubule actin crosslinking factor 1)
- GAPDH (glyceraldehyde-3-phosphate dehydrogenase)
- DCBLD2 (discoidin, CUB and LCCL domain containing 2)
- FOXP1 (forkhead box P1)
- TRIO (trio Rho guanine nucleotide exchange factor)
- AHNAK (AHNAK nucleoprotein)
- CANX (calnexin)
- LDHA (lactate dehydrogenase A)
- KRT8 (keratin 8)
- KDM3A (lysine demethylase 3A)
- PLEC (plectin)
- CCL20 (C-C motif chemokine ligand 20)
- TNS1 (tensin 1)
- ERN1 (endoplasmic reticulum to nucleus signaling 1)
- P4HA1 (prolyl 4-hydroxylase subunit alpha 1)
- LOC112694756 (uncharaterized LOC112694756)
- NPM1 (nucleophosmin 1)
- EEF1A1 (eukaryotic translation elongation factor 1 alpha 1)
- EHBP1 (EH domain binding protein 1)
- SYNE1 (spectrin repeat containing nuclear envelope protein 1)
- FAT1 (FAT atypical cadherin 1)
- RPL3 (ribosomal protein L3)
- KYNU (kynureninase)
- AHSG (alpha 2-HS glycoprotein)
- TMSB10 (thymosin beta 10)
- RPL23 (ribosomal protein L23)
- ABTB2 (ankyrin repeat and BTB domain containing 2)
- PTTG1IP (PTTG1 interacting protein)
- SDC4 (syndecan 4)
- APLP2 (amyloid beta precursor like protein 2)
- KRT18 (keratin 18)
- MCL1 (MCL1 apoptosis regulator, BCL2 family member)
- JUN (Jun proto-oncogene, AP-1 transcription factor subunit)
- ATF3 (activating transcription factor 3)
- RERE (arginine-glutamic acid dipeptide repeats)
- MBNL2 (muscleblind like splicing regulator 2)
- HDLBP (high density lipoprotein binding protein)
- CHST15 (carbohydrate sulfotransferase 15)
- RAD51B (RAD51 paralog B)
- SORL1 (sortilin related receptor 1)
- ARFGEF3 (ARFGEF family member 3)
- ATP1B1 (ATPase Na+/K+ transporting subunit beta 1)
- LPP (LIM domain containing preferred translocation partner in lipoma)
- EIF4G3 (eukaryotic translation initiation factor 4 gamma 3)
- ZMYND8 (zinc finger MYND-type containing 8)
- GCLC (glutamate-cysteine ligase catalytic subunit)
- GRB10 (growth factor receptor bound protein 10)
- RNF213 (ring finger protein 213)
- KIAA1217 (KIAA1217)
- SLC41A2 (solute carrier family 41 member 2)
- GFPT1 (glutamine--fructose-6-phosphate transaminase 1)
- PDLIM5 (PDZ and LIM domain 5)
- CRIM1 (cysteine rich transmembrane BMP regulator 1)
- TM4SF1 (transmembrane 4 L six family member 1)
- NEDD9 (neural precursor cell expressed, developmentally down-regulated 9)
- MAML2 (mastermind like transcriptional coactivator 2)
- SFTPA2 (surfactant protein A2)
- FAM13A (family with sequence similarity 13 member A)
- DOCK4 (dedicator of cytokinesis 4)
- AFF1 (ALF transcription elongation factor 1)
- UBR4 (ubiquitin protein ligase E3 component n-recognin 4)
- SEC31A (SEC31 homolog A, COPII component)
- PKM (pyruvate kinase M1/2)
- CTNNA1 (catenin alpha 1)
- FMNL2 (formin like 2)
- IMMP2L (inner mitochondrial membrane peptidase subunit 2)
- MAGI2 (membrane associated guanylate kinase, WW and PDZ domain containing 2)
- PITPNC1 (phosphatidylinositol transfer protein cytoplasmic 1)
- DYNC1H1 (dynein cytoplasmic 1 heavy chain 1)
- PDIA6 (protein disulfide isomerase family A member 6)

Decreased expression (100):
SERPINA1, SERPINE1, C3, EML4, VPS54, GPAM, DLC1, RBM25, PTPRM, PTBP3, VCL, NKD1, EGR1, CAMK2N1, ZNF644, APOA2, FBF1, SESTD1, RBM39, FTH1, TFPI, APOB, SLC6A14, PTPN12, CCNL1,
NRIP1, UBE2D2, QKI, PTCHD4, ID2, HSP90AA1, ITPR2, MBNL3, ACSL4, COBLL1, A2M, GDF15, STRN3, ESF1, TMEM123, CYB5R3, RBPJ, GNAS, EPB41L2, NT5C2, ABCA1, ASXL1, LPGAT1, LYZ, APOH,
PICALM, EPS8, LARP4, AMBRA1, PCBP2, SRRM1, POU2F1, ITIH2, PPP1R9A, KDM7A, ABCA5, MRTFA, MAPK8, ACSS3, RNF11, ATP1A4, PSME4, SMARCA1, ZFP36, RTN4, OLA1, MATN3, BMPR2, KIF5B, CALD1,
RPL35A, HMGA1, MTUS1, ARHGAP9, FKTN, PDS5B, CUL3, WTAP, TAX1BP1, ARID2, AGRN, CSNK1G3, SLC23A1, HP1BP3, TMEM51, RDX, DHFR, UBXN4, SCN9A, PFN1, ATP13A3, CCDC146, ATAD2B, YAP1, ACOX3
